Organism: Mus musculus
Source: Enrichr library HDSigDB Mouse 2021
Set type: gene signatures collected for Huntington's disease research
Resource: https://www.hdinhd.org/

Genes (881):
Abce1 Ablim1 Abt1 Acat2 Acsm3 Actn1 Adgrf3 Adnp2 Adprm Aggf1 Ago2 Ahctf1 Ahrr Aip Akap13 Akirin1 Aldh5a1 Alkbh3 Ank3 Ankfy1 Anln Anxa11 Anxa6 Arap2 Arhgap11a
Arhgap12 Arhgap15 Arhgap32 Arhgef3 Arid1a Arid5b Arih2 Arl6ip1 Asb1 Asb7 Ascc1 Ascc3 Asf1b Asns Aspm Asxl2 Atad2 Atp1a1 Atp23 Atp2c1 Aurkb Bank1 Baz1a Bbx Bccip
Bcl11a Bclaf1 Bcor Bin2 Birc3 Birc6 Bloc1s5 Bmi1 Brd4 Brix1 Brwd1 Btg1 Bub1 Bub1b Bzw2 C1qbp Camk2g Capza1 Casd1 Cav3 Ccar2 Ccdc102a Ccdc120 Ccdc59 Ccdc71
Ccl28 Ccl5 Ccna2 Ccnb1ip1 Ccnb2 Ccnd1 Ccnd2 Ccndbp1 Ccne1 Ccne2 Ccnf Ccnh Ccni Ccnl2 Ccny Ccr7 Cct4 Cct8 Cd247 Cd28 Cd33 Cd3e Cd44 Cd55 Cd70
Cd79a Cd82 Cd8a Cdc123 Cdc20 Cdc25a Cdc45 Cdc50b Cdca2 Cdca3 Cdca5 Cdca7 Cdca8 Cdk1 Cdk12 Cdk13 Cdk14 Cdk5rap2 Cdk6 Cdkn3 Cdt1 Ceacam2 Cenpa Cenpe Cenpf
Cenpm Cenpn Cep135 Cep20 Cep350 Cep55 Cep70 Cerk Cfap47 Cggbp1 Chaf1b Champ1 Chd3 Chd7 Chd8 Chek1 Cherp Chmp7 Cip2a Cit Ckap2l Ckap4 Ckap5 Cks1b Clasp1
Clic6 Clint1 Clns1a Cmss1 Cnn3 Cnot1 Cobll1 Col6a3 Coq10b Cox10 Cpne1 Cpne3 Crebbp Csde1 Csnk1g3 Ctnnal1 Ctsw Cwc25 Cxcr4 Cxcr5 Cyld Daam1 Dact1 Dazap2 Dck
Dctpp1 Dcun1d5 Ddias Ddit4 Ddt Ddx10 Ddx19a Ddx19b Ddx21 Ddx47 Dek Dennd5b Denr Derl1 Dhx33 Diaph1 Dkc1 Dlgap5 Dlst Dnajb1 Dnajc14 Dnajc9 Dock10 Dock9 Dok4
Drc4 Dscc1 Dtl Dtnbp1 Dtx1 Dtymk Dusp12 Dusp14 Dusp4 Dusp8 Dync2i2 Dynlt2b Dyrk1a E2f1 E2f2 E2f5 E2f7 Ebf1 Ebf3 Ebna1bp2 Ebpl Edar Eef1e1 Eef2 Efhb
Eid1 Eif3i Eif4a2 Eif4ebp2 Eif4g1 Eif4g2 Eif5a2 Elapor2 Elavl1 Elp2 Eml4 Enpp4 Ep400 Epc1 Epg5 Ercc6l Erh Etf1 Etfdh Ets1 Exo1 Exosc6 Exph5 Ezh2 F5
Faap20 Fam107b Fam13b Fam171a1 Fam216a Fastkd5 Fbln7 Fbxo2 Fbxo21 Fbxo32 Fbxo5 Fbxo7 Fbxw7 Fcmr Fcrl5 Fen1 Fez1 Fhl2 Fip1l1 Fkbp11 Fkbp5 Flnb Foxm1 Foxo1 Foxp1
Frmd3 Fxn Fxr1 Fzd3 Galr2 Gatad2b Gbp11 Gbp2b Gbp7 Gemin2 Gfi1 Ggnbp2 Gimap3 Gimap4 Gimap7 Gins2 Gins3 Gipc1 Glo1 Gmcl1 Gnas Gne Gng8 Gnpnat1 Golga7
Golph3l Gorab Got2 Gpn1 Gpr132 Gpr171 Gprasp3 Gpx7 Gramd1c Grm2 Grpel2 Gtf2f1 Gtpbp4 Gypa Gypc Gzma Gzmn H2ax H2az1 Haspin Hdac1 Hddc2 Hells Helz Herc1
Hes5 Hint1 Hipk2 Hjurp Hmmr Hnrnpr Hnrnpu Hoxb4 Hpdl Hsp90aa1 Hsp90ab1 Hspa14 Hspa8 Hspa9 Hsph1 Htt Hyal3 Icam2 Icos Ift38 Il12a Il12rb2 Il17rb Il1f10 Il2ra
Il2rb Ino80d Inpp4b Insl3 Ints6 Ipcef1 Itch Itgb3bp Itk Itpr1 Jam3 Jchain Kansl1 Kat6a Kat6b Kbtbd11 Kctd20 Kdm2a Kdm3b Khdrbs1 Kif11 Kif14 Kif15 Kif20a Kif23
Kif2a Kif2c Klf12 Klf2 Klf9 Klhl34 Kmt2a Krt10 Lancl1 Laptm4b Large1 Larp1b Lcn12 Lcor Ldha Ldlr Lef1 Lemd3 Lif Lima1 Lin9 Lins1 Lmbrd1 Lmo7 Lonrf1
Lpin1 Lrig1 Lsm5 Lta Ltb Ltv1 Lypla1 Lyrm4 Lysmd2 Lyst Mad2l1 Magee2 Mal Man2a1 Map3k7 Map3k9 Map4 Map4k5 Mapk1 Marchf3 Marchf6 Marchf7 Mars1 Mast4 Mat2b
Matr3 Mbp Mcm10 Mcm2 Mcm4 Mcm6 Mdm4 Med12 Med27 Med4 Mef2d Melk Meox1 Mettl16 Mettl4 Mettl5 Mff Mfhas1 Mfsd6 Mki67 Mkln1 Mmadhc Moap1 Mocs3 Morc4
Mpc2 Mrpl1 Mrpl11 Mrpl12 Mrpl3 Mrpl49 Mrpl57 Mrps10 Mrps33 Mrps6 Mrto4 Msh6 Msl3 Msn Mtf1 Mthfd1l Mthfd2l Mtx3 Mxra7 Myb Mybl2 Mycbp2 Mycn Myh10 Myh9
Myl12b Myo1b Naa15 Nabp2 Naca Nae1 Nap1l1 Nap1l3 Ncam1 Ncapd3 Ncapg Nck2 Ncs1 Ndc1 Ndfip2 Ndufa5 Nek1 Nelfa Net1 Neto2 Nfatc3 Nfix Nfkbia Nfkbiz Nip7
Nmnat3 Noa1 Nob1 Noc2l Nol7 Nop16 Nop58 Nptx1 Nt5dc1 Nuak2 Nufip2 Nup155 Nup160 Nup205 Nup210 Nusap1 Nxt1 Ociad2 Odc1 Oip5 Oprd1 Orai2 Orc1 Osbpl10 Otud4
Oxct1 Oxr1 Paics Paip2 Pan3 Parpbp Patj Pbk Pcbp2 Pcf11 Pclaf Pcnp Pdcd10 Pdcd2l Pdcd5 Pdcd7 Pde3b Pde4d Pdf Pdgfrb Pdpr Pgm1 Phf19 Phf2 Phf20
Phf21a Phlpp1 Pi4k2b Pim1 Pim2 Pitpnc1 Pkmyt1 Plac8 Pld6 Plk1 Plk4 Plpp1 Pmpcb Poc1a Pogk Poglut1 Poglut3 Pold2 Pole2 Pole3 Polq Polr1b Polr2b Polr2c Polr2d
Polr3a Pou2af1 Ppa1 Ppat Pphln1 Ppihl Ppp1cc Ppp1r16b Ppp2r2a Ppp2r2b Prc1 Prdm1 Prdm8 Prdx2 Prf1 Prg4 Prickle1 Prim1 Prkce Prkch Prkcq Prmt1 Prrc2a Prrc2c Psat1
Psip1 Psma2 Psma3 Psmb9 Psmd11 Psme1 Ptbp3 Ptk2 Ptma Ptprk Ptrhd1 Pttg1 Pum3 Pura Pus7 Pycr1 Pycr2 Rab10 Rab22a Rab29 Rab2b Rab3gap1 Rab5b Rad23b Rad51
Rad51c Rad54l Radx Rapgef6 Rassf2 Rbm15 Rbm22 Rbmx Rbmxl1 Rcc1 Rcl1 Rdh10 Reck Recql Recql4 Relb Rfc3 Rfc5 Rhof Rims4 Riok1 Riox1 Rmnd5a Rnaseh1 Rnf144a
Rnf145 Rnf216 Rnf7 Rora Rpa3 Rpap2 Rpl22 Rpl27a Rpl34 Rpl37a Rplp1rt Rpp40 Rprd2 Rps23 Rps6ka5 Rps6kb1 Rps7 Rpusd4 Rraga Rrm1 Rrm2 Rrp15 Rrs1 Rsbn1 Runx3
Ruvbl1 S1pr4 Sack1d Sapcd2 Scaf4 Sdad1 Sde2 Sdha Sdr16c5 Sec62 Sel1l3 Selenoh Selenoi Sell Sema4d Senp6 Septin6 Serbp1 Serpine2 Set Setbp1 Sf3a1 Sfmbt2 Sfxn1 Sfxn2
Sgo1 Sgpp1 Sh2d2a Ska1 Ska3 Slamf1 Slc1a5 Slc25a36 Slc26a6 Slc27a2 Slc35f2 Slc38a1 Slc39a14 Slc5a3 Slc7a1 Slc7a5 Slc9a8 Slco4a1 Smagp Smarcc1 Smc1a Smc2 Smc3 Smc4 Smg1
Snrk Snrpn Snta1 Spag5 Spata13 Spc25 Spdl1 Spry2 Sptan1 Srebf1 Srebf2 Srf Srp14 Srpk1 Srsf2 Srsf3 Srsf6 Ss18l2 Ssrp1 St6galnac4 St6galnac6 St8sia1 Stag2 Stambpl1 Stat1
Stil Stim2 Stip1 Stk39 Stmn1 Stn1 Strbp Suz12 Syncrip Syne2 Syt15 Szrd1 Taf15 Taf4 Taf5l Taf8 Taok1 Tap2 Tapbp Tatdn1 Tbpl1 Tbx4 Tcaf2 Tcf3 Tcf7
Tedc2 Tent4b Tent5c Terf2 Tesl2 Tfam Tfb2m Tfrc Tgfbr3 Tgif2 Thap12 Thnsl1 Tifa Timd4 Timm17a Tipin Tiprl Tk1 Tmem106c Tmem200a Tmem88 Tmem97 Tmx2 Tnfrsf10b Tnfrsf17
Tnfrsf9 Tnpo1 Tnpo3 Tomm20 Tomm22 Top2a Tpr Tpx2 Traip Tram1 Trappc2b Trim33 Trim37 Trim38 Trim44 Trim69 Trip13 Trnt1 Troap Trrap Tshz2 Tspan5 Tspyl1 Tsr1 Ttc19
Ttc27 Ttk Ttpal Tusc2 Twnk Txndc12 Tyms Ubap2 Ubap2l Ube2c Ube2d3 Ube2g1 Ube2j1 Ube2t Ubr5 Ubxn2a Uchl5 Uggt1 Uhrf1 Ung Uqcrh Uri1 Usp1 Usp13 Usp32
Usp9x Usp9y Vbp1 Vcam1 Vcp Vcpip1 Vdac2 Vezf1 Vma21 Wdr12 Wdr36 Wdr77 Wee1 Wipf2 Ypel5 Ywhaq Zbtb10 Zbtb20 Zbtb32 Zc3h12a Zc3h12b Zc3hav1 Zcchc14 Zcchc7 Zfp37
Zhx2 Zmym2 Znhit3 Zwint Zxdb Zzz3

Gene set: Genes Down-Regulated In HDACi-9b Treated PBMCs From Friedreich Ataxia Patients Vs Controls GSE30933
Study: GSE30933
